Genes Up-Regulated In Amyotrophic Lateral Sclerosis Markers In Human Cervical Cord GSE26927
Homo sapiens, Enrichr library HDSigDB Human 2021

Study: GSE26927
Set type: gene signatures collected for Huntington's disease research
Resource: https://www.hdinhd.org/

Genes (281):
ABCG1, ACOT9, ACOX3, ACTN1, ADAM28, ADAM9, ADAMTS9, ADCY3, ADGRE2, ADGRE5, ADGRG1, ADPGK, AHDC1, AIRE, ALDH1A2, ALG9, ALOX15B, ANGPTL6, ANXA11, APOC1, APOC4, AQP1, AQP9, ARFGAP1, ARHGAP24,
B3GALNT2, BATF3, BCL6, BDP1, BMF, BRD4, C5AR1, CA5B, CACNG6, CAPN5, CASP4, CASP5, CAST, CASZ1, CCDC32, CCDC9B, CCL2, CCND2, CD2, CD209, CD247, CD300LF, CD3G, CD48, CD72,
CD93, CDCP1, CDK2, CDKN1A, CDRT4, CH25H, CHIT1, CHRD, CISH, COL20A1, COL4A1, COL4A2, CPSF4, CRACDL, CREB3L2, CSF3R, CSNK1D, CTSL, CTSV, CXCL16, DCSTAMP, DDX17, DDX5, DENND2B, DENND2D,
DHX58, DIAPH1, DNAJC5B, DSEL, EDEM1, EDNRA, EFTUD2, EIF2A, EIF4A1, ENPEP, EPG5, EPOR, ERGIC1, ETV6, FAM20C, FBP1, FCER1G, FCGR2A, FCGR2B, FCGR2C, FES, FHL3, FLOT2, FNDC3B, FPR1,
FPR2, FPR3, FSTL1, FUCA1, GATAD1, GBP1, GBP2, GBP3, GLIPR2, GNL2, GPCPD1, GPNMB, GSR, HEATR3, HELZ2, HEXB, HIF1A, IFI30, IFNAR2, IFNGR2, IGF2BP2, IGFBP4, IL15, IL18RAP, IL2RB,
IL6R, ITGA3, ITK, ITPRIP, JPH2, KCTD20, KLHL6, KMT5B, LACC1, LCP2, LILRA1, LILRA2, LILRA3, LILRA4, LILRA6, LILRB1, LILRB2, LILRB5, LTB4R, LY9, MAFB, MAGT1, MALT1, MAP3K7CL, MED15,
MEF2A, MERTK, MGAT4A, MIDN, MPP1, MRPL39, MSR1, MX1, MX2, MYBPH, MYO1G, NABP1, NCF2, NEK3, NEK6, NFIC, NKD2, NOD1, NR1H2, NR2C2, NSMAF, NUFIP2, OLR1, OSCAR, OXNAD1,
P3H1, PAG1, PARVG, PDE3B, PDPN, PHF6, PI15, PIGL, PKD2L1, PLA2G7, PLAU, PLAUR, PLEKHO2, PLK3, PMM2, PPARG, PPIG, PPP4R3A, PRDM1, PRSS23, PRXL2C, PSMB8, PTBP3, PTGDR, PTPN1,
PTPRC, RAB20, RAD23A, RALGAPB, RALGPS2, RBPJ, RFX4, RILPL2, RNF149, RUNX3, S100A3, SAMD4A, SCARA3, SCP2, SEC31A, SERPINA3, SERPINB1, SERPINB8, SF1, SH2D2A, SHC1, SHMT1, SLC11A1, SLC17A9, SLC1A5,
SLC31A1, SLC37A2, SLC39A1, SLC46A3, SLC47A1, SLC47A2, SLC4A7, SLC8B1, SPATA13, SPPL2A, SPTY2D1, SREBF1, ST3GAL1, ST8SIA4, STAT5A, STX11, SUSD1, SUSD6, SWAP70, SYTL3, TAOK1, TARS2, TBC1D8, TGFBI, TIMP1,
TKTL1, TLR2, TM6SF1, TMEM156, TMEM248, TMOD3, TNFAIP2, TNFRSF1A, TNFRSF1B, TNFSF13B, TPM4, TRAF5, TRIM38, TUBB3, TYMP, UGCG, UGGT1, VASN, VASP, VGF, WARS1, WDFY3, WNK1, WRN, YBX3,
YTHDC1, YTHDF1, ZNF124, ZNF136, ZNF670, ZYX
